Experiment: HOXC13 OE MOUSE GSE2374 CREEDSID GENE 201 DOWN
Species: Mus musculus (genes given as human orthologs)
Database: ChEA3 benchmark signatures
Content: genes that go down after a single transcription factor is knocked out, knocked down or overexpressed (GEO study)

Genes (351):
PSMD3, FKBP1A, CST3, RNASEK, TUBB6, UBE2M, RHOG, DLST, KRTAP12-1, ATP5F1E, DCTN3, TALDO1, SMAD6, UBE2S, SGTA, XBP1, ARF5, RPL27A, CLIC1, TCN2, COPS5, GTF2I, RPL7, H2AZ1, CDK4,
U2AF1, KRTAP6-1, RPL10A, SMAGP, PLBD1, RHOB, H3-3A, KRT72, DSCAML1, KRTAP5-1, KRT33B, PRMT1, PPP2R1A, PHLDA3, ARPC4, TOMM7, SPINT1, HRAS, SYNGR2, TMEM165, CLU, SNRPC, PPP4C, AAMP, LDAF1,
RAB24, MAP3K6, UQCRQ, PLD3, PPP2R5A, MTCH1, DCT, RBM3, RPS27A, ATXN7L3, KRTAP3-3, EIF3D, SNRPD2, KRT6A, USP5, TIMM13, CRCT1, CLDN4, LY6G6C, AKT1S1, HINT1, SFN, GJB3, KRTAP8-1, COMMD4,
BRI3, TPM1, IFITM3, CTNNB1, POLR2F, MSX2, SMPD1, CDKN1A, SKP1, KRT25, ARHGAP1, SH3GL1, SSNA1, STARD10, COPS6, BMP7, PKP3, GSN, SGPL1, RPS19, NUDT3, SPPL3, HMOX1, MANF, PDIA4,
RABAC1, MLF2, MORF4L1, GATA3, KRTAP19-5, CALM3, EMD, RPS2, ID1, NDRG1, SUN2, NUMA1, HSPA5, TACSTD2, ORMDL3, SERPINH1, CAST, EIF6, FYRD1, PTPRF, CCT7, RXRB, ACTN4, PADI3, MFAP2,
HSPB8, TSPO, KRTAP5-4, MAP1LC3A, BRK1, LSM7, VASP, PGLS, KRT27, CORO1C, EHMT2, SWI5, RPS15A, ALDOA, PRDX5, ALAD, EIF2B2, RCAN1, EMG1, RPL21, GRINA, TKT, SEC61B, SHROOM3, PABPN1,
C1QTNF12, KLF5, ITPKB, SMDT1, PHB2, UQCRC1, KRT34, MARCKSL1, HADH, MFGE8, RPS3, RSL24D1, PTMS, POLR2M, ATP6V0B, TPI1, MRPS34, GNB2, CFD, GAPDH, LSR, PRNP, PPP1R14B, CSTB, COA3,
ID3, FKBP2, PSMB6, HDAC5, RNF149, RPL36, ANXA1, CIDEA, ZFAND5, KRTAP9-1, CSNK1G2, CEBPB, DDR1, RPS10, EIF2B4, RAB10, BTG1, KRT77, LSM4, NUCLEOLIN, CSRP1, ELOB, KRT35, DLX3, ATP6V1G1,
PSMD8, ID2, TUBB2A, GPS1, HTRA1, IER2, NDUFA11, ATP6V0D1, KRT32, ACP3, SLC3A2, LMNA, VPS25, SCARB1, FKBP8, LGALS7, MPRIP, RPL10, PLIN2, TAGLN2, HP, KRTAP6-3, CRYM, CAVIN1, CD99,
MAP2K3, LAPTM4A, PFDN6, ECE1, VARS1, SCP2, UBXN1, BSG, CTSE, MCL1, ZFAND6, PGAP2, BZW2, SPTAN1, ATOX1, ARPC3, COG6, CHTF8, CNN3, MRPL4, SRSF9, ASPRV1, RPL5, MINPP1, MAF1,
ALYREF, ARHGDIA, PPDPF, EEF2, PROCR, SSR2, CTSD, NDUFV1, RPL18, AUP1, RPL22L1, PTMA, LGALS3, ARF1, KRT17, RELA, SRP68, PSMB3, CTSA, CCNA2, ARGLU1, C12orf57, CRISP1, STUB1, HK1,
UQCR11, JPT1, PNPLA2, HDGF, DOHH, S100A3, KRT86, DSC1, SNRPD3, APOE, GET3, KRT85, RPL8, MYH14, PPIF, QARS, RARG, DSC2, CD63, H2AZ2, PADI1, DCTN1, GSTK1, SLC44A1, TMEM259,
KRT31, MGST3, PTPA, ATP1A1, PPP1CB, CDC42, MAP1LC3B, WDR1, DSP, TMEM229B, IER3, NDUFB8, ERGIC3, B2M, RPL37, AP1S1, SACK1H, SND1, GABARAP, GJB4, PLCD1, TUBA1B, APOC1, FSCN1, PSMB5,
VAMP8, CAPZB, PMEL, APLP2, KRTAP6-2, PLK2, EIF3K, MAPKAPK2, AIMP1, CDC37, RPS7, CDSN, MT4, EIF2B1, LY6G6D, CTPS1, MTA2, EI24, RPL7A, TOM1, PSMD13, RAB5C, MSX1, ATXN7L3B, ELOVL5,
PDAP1
